CDC42BPB
Homo sapiens, Enrichr library LINCS L1000 CRISPR KO Consensus Sigs

Set type: genes differentially expressed after knockdown, knockout, mutation or overexpression of the named gene
Resource: https://maayanlab.cloud/sigcom-lincs/#/Download

Up-regulated or higher (250):
TBC1D9, SINHCAF, DPYSL2, RETREG1, TMPRSS2, FLRT3, ACOT9, OLFM4, ZNF586, CXCL2, TF, MCUR1, ACAT1, VNN1, MMP12, ZBTB16, RPS4Y1, AGR2, FSD1, GLA, PDE4DIP, TFRC, GPRC5A, FYB1, SPRED2,
SCN3A, AP2B1, EREG, TOX3, SLC67A1, REEP1, ZC3H12A, TSC22D1, GPR17, ID1, TNIK, FHOD3, TLR4, HSPA1A, ALOX15B, CITED2, KRT15, MRPS35, AZGP1, TCIM, PTPRK, CYP27B1, IFI6, APOB, MLPH,
GSPT2, FKBP1B, SQOR, NTS, SLC2A3, KMO, ACOX2, RAD23B, CHI3L1, FAIM2, MT1M, SOCS3, RHOBTB3, ABHD6, C1QBP, TFF1, HYOU1, LGALS4, PLBD1, OPHN1, PLIN2, AGT, LPL, OLIG2, DNAJB2,
GATA2, NNMT, CIAPIN1, DTL, RTN2, NCAM1, LTF, F12, ALDH1A2, FHL1, NUDT11, IER5, EGR3, SEMA5A, CKS2, SNX10, KLF4, JUN, RHOB, PTPRE, CEACAM6, MRPS30, RUFY3, PIP, KCNS3,
GNG11, CXCL8, SLC39A8, KRT8, ANGPT1, KANK1, IL6ST, HAS2, TAF15, PON3, SMAD1, SLC1A1, GADD45G, WEE1, SLC44A4, IKBKE, WSB1, AKAP12, PTHLH, ATF3, KDELR3, FABP6, FN1, ITPRID2, ANXA10,
NRCAM, MICAL1, CTSE, FHIT, GRK3, DUSP2, CERS6, GLUL, CD9, S100P, AREG, NRN1, FMO5, SCUBE2, EGR1, DNAJB1, CYB5A, CACNA2D2, MAOB, SPOCK1, TBC1D8, UBE2S, MMP3, PLAC8, HACD1,
KCND3, DUSP1, FCN3, RRM2, USP22, PMM2, CITED1, RASSF4, HACD3, MAPKAPK2, S100A9, MID1IP1, MMP7, ECM1, ID3, AOX1, GGCX, FAR2, ORM1, SATB2, HSPE1, PIK3R1, MMP1, ZNF423, PDE8B,
TFF3, NFIL3, LMNB1, MRPS2, ARHGAP32, PGC, SCD5, UQCRFS1, TSPAN13, NRP1, NELL2, TRAP1, ST6GALNAC2, FXYD6, RARRES2, COBL, MREG, DNM1L, MME, TSPYL5, IRS2, FOS, TGM2, GOLT1B, CXCL3,
PRKAR2B, KRT19, CD36, PNMA2, SCGB2A2, TGFA, LMO4, PDZK1, SLC5A6, SERPINA1, CHMP2A, CHI3L2, S100A8, DRAP1, CAMP, FBP1, CXADR, EPS8, AASDHPPT, KHDRBS3, IGSF3, NRIP1, MMD, PRR15L, HP,
CCL20, PTGER4, GADD45A, TNFRSF11B, TBXA2R, LIF, CXCL5, RAB14, ABHD2, KDM5D, PPP1R15A, SPRY2, MYB, UGT2B28, HLF, CCND2, RBP4, ARL6IP5, CXCL1, GATA3, PDZK1IP1, POLE2, DNAJB6, HDAC9, APOD

Down-regulated or lower (246):
BCAM, ADAT1, PITX1, CENPE, PDGFD, CD14, ADAM28, IGFBP2, BID, PER3, SMARCA1, KRT17, AQP1, RUNX3, EIF5B, FCGR2C, CXCL14, CDC42BPB, HOXC6, CDK19, DUSP22, MUC16, TBL1X, LRRC17, SNX11,
CCL5, TANK, TARBP1, DAPK1, ADA2, UPK1B, IL10RB, FCGR2A, GALNT1, B4GALT4, EPHX1, ZNF430, CRABP2, TGFBR3, PSMF1, ASPN, TPD52L1, GLTP, MS4A1, UBE2H, LRRFIP1, VAT1, GOLGA8H, RXYLT1, SPRR1A,
GRAMD2B, CRIP1, IFITM1, KLK7, DENND1A, DHRS1, CBX1, ABHD4, ZBTB5, SEMA4D, KLK10, KRT14, TWIST1, LY86, NUPR1, CREB3L2, STAB1, SEC62, IDO1, TIMM22, UAP1, CP, SKP2, DCAF10, STK17A,
DMXL1, VTCN1, VAV3, TCF7L1, CXCL9, DAXX, ACKR3, CLNS1A, GZMK, KLRK1, SEL1L, SPON1, LMO3, COL3A1, MED6, SLC7A1, GPNMB, APOBEC3B, CALD1, NME4, KCNN2, RAI14, TUBB6, KLK5, UGT2B17,
MEIS1, SPP1, CXCL10, LAMA5, S100A2, CD8A, ZNF410, MFAP4, GSTA1, IMPA2, TCF4, ATP6V0D1, CLDN3, PEG10, CLEC3B, EGFL6, CDCA4, COMP, PPP2R5C, CLTB, FOXN3, SFRP1, MFAP2, WWTR1, TMEM106C,
ATP6V0E2, BEX3, WLS, FCGR2B, TRPS1, ID4, SLC2A4RG, KIF20A, PHACTR2, NYNRIN, ARHGEF40, FGFR3, ZNF165, COL5A2, SLC2A1, KLHL9, CHMP6, PLAGL1, CLTA, EYA2, MSX1, NPC2, S100A6, PAPSS1, TNFAIP2,
F13A1, CXCL11, ELN, AVPI1, PAX6, ZMIZ1, PLAU, CTNNAL1, PEG3, EIF3E, CCL4, TMT1A, ISYNA1, MELK, OLFML2B, PDCD4, IMPDH2, MFAP5, TIMP3, UCHL1, DAAM2, MECOM, TAX1BP1, ADIRF, TARP,
MCAM, TAC1, DAD1, CFH, COL5A1, PLXNC1, KRT7, FTL, CCNC, TAOK3, AUTS2, CAB39, ZNF185, NEFH, CD320, TCEA1, SLC26A2, PFN2, LITAF, VCAM1, RGS20, PRAME, GNA11, CCN3, NCOA2,
GPR183, EPYC, CPA3, CRIP2, LRRC8D, LYN, ZFHX3, BLNK, MGP, C2CD2, CD37, GAS1, FKBP14, PALMD, KAZN, STK3, SELENOP, SPRR1B, CDH1, MMP2, TPD52L2, CREM, RAB2A, RNASE1, LYRM2,
BRCC3, DDR2, CGRRF1, DOCK9, MKNK1, TPM2, MXI1, FBXO34, SPOCK2, STOML2, ZNF395, CBR3, PIR, MATN2, SPARCL1, COL4A5, FOLR1, CDC20, SCPEP1, SLC25A13, OXA1L
